Organism: Homo sapiens
Source: Enrichr library LINCS L1000 Chem Pert Consensus Sigs
Set type: genes differentially expressed after treatment with a drug or compound
Resource: https://maayanlab.cloud/sigcom-lincs/#/Download

Up-regulated or higher (247):
RRM2, WDR1, TGFB1, NR2F2, MICALL1, ELANE, SULF1, ID4, KHDRBS3, SORL1, FOXF1, CD200, EHD3, CTSV, KRT1, CDH2, SLC75A1, ITGA4, TBX2, SLCO4A1, PDLIM3, AKAP7, COTL1, FXYD2, SERPINE2,
HMGCS2, SORBS2, TSPAN8, ST3GAL6, RAD23B, NAV3, DNAJB6, IGF2BP3, SH3BP4, EAPP, MAST4, LCMT2, PLK2, ATP5MG, EIF1AY, ZNF586, MACF1, SPINT1, BPI, LDB2, PLN, AGR2, FLT1, GUCY1A1, CDC42EP3,
TYRP1, NPY1R, PLPP1, PPP2R5E, CYP4A11, MYH11, BHMT, IGFBP5, ARID5B, RGS4, ARG1, DEGS1, CHST2, PCK1, TLR4, IKZF1, FAM149A, FBXO11, ASB9, TXNDC9, MAGEA3, CAPN2, GULP1, ACTC1, CXCL1,
SOWAHC, KCNJ16, NDN, CLDN10, CHAC1, MGP, FABP1, NID1, PLS3, COXFA4L2, NDUFA8, AEBP1, THBS1, STC1, PLBD1, B4GALT6, SOX13, LMO2, GREM1, VCAM1, S100P, DCPS, PBX3, PLAT, LYPD1,
PHLDA1, DLC1, TBC1D1, KIF5C, GLIPR1, RPA3, CLC, NELL2, GALNT14, SMYD2, SRP72, PIEZO1, TSPYL5, RCAN1, ACOX2, TMEM33, TGFA, CKB, FOSL1, CLIC4, NPTX2, EPCAM, MAP7, DIDO1, CCL2,
CNPY3, VLDLR, VPS28, CST1, PLK1, LIMCH1, ISYNA1, COG7, MAGEA6, BMP6, FLNA, MYC, KCTD20, RGS5, ITGA8, KDM5D, SATB2, PIPOX, STON1, SLC4A4, TRIB2, KCTD12, CSRP1, CYCS, TCTA,
CSRP2, SLC1A1, ADGRF5, LGR5, MAGEA12, CDH11, BASP1, MRPS2, MRPS10, HAPLN1, BAG2, PARP8, NELL1, TLE1, PDZRN3, FGFR3, S100A12, DEFB1, LRRC32, GNAS, PTPRD, SLC12A1, DACT1, HSPB8, RAB4A,
SMTN, CCNE2, DHFR, PTX3, SVIL, DES, FZD7, UMOD, LEF1, FJX1, POLE2, CDA, STK26, NR1H2, RAB25, FGFR4, AQP3, TACC1, TCF21, PRDX2, CKAP4, SNX19, NPAS2, FERMT1, LRRFIP1,
KIF20A, HEBP2, DOLK, P3H2, MPPED2, DKK1, ADI1, RPS4Y1, SEC16A, PODXL, CNN1, S100A7, ASPN, AKT3, PLS1, UPB1, INHBA, LAD1, PAEP, CDK2AP1, ADCY9, RCAN2, FRZB, SPRY4, PDIA3,
S100A10, ACTG2, FNBP1, MYLK, NES, GALNT3, NVL, SPINK5, NFE2L3, CDC45, SALL1, C7, TNFRSF11B, COX7B, PSMA7, PACSIN3, RGS2, CXCL8, S100A9, CLEC11A, CTPS1, CITED2

Down-regulated or lower (242):
NT5C, PTPRE, NFKBIA, AKR1A1, LGALS1, CYP4B1, RPS5, RABGGTB, FTH1, AZGP1, CLTC, ADIPOR2, IFITM1, SRPX, POLR2I, MT1HL1, GJA1, TGFBR2, CBLB, RNASE1, C1QB, FTL, NUDCD3, MT1G, CD163,
DNAJC6, ALDH2, RELN, LMO3, CEP57, F3, FABP4, RPL29, CTSS, IMPDH2, B2M, NOP53, STAB1, PMP22, PRSS21, MYBPC1, TF, APOA1, MT1H, ARHGAP12, SCD, SIRPA, AQP1, GPX3, SOX9,
RAP2A, CRABP2, NFATC3, MT1F, EGFL6, ETHE1, CFB, CCNB1IP1, CSTA, KLHL2, KLK5, P2RY14, NTRK2, BTG2, NGDN, MT1E, FADS2, DNAJC12, C1QA, TLR2, CDKN2C, IFITM2, RPL13A, ZBED2, MT1M,
SLC16A6, PGGHG, NFAT5, IFI27, STX1A, HAUS4, DHX40, PCP4, RBP4, DDIT4, LGALS3BP, KIF1B, IFI44, PRDX1, SERPINA3, EEF1D, GSTP1, TMT1A, CLU, APOC1, SELENOP, SCG5, CLDN3, ACKR1, PTPRCAP,
OSR2, GPX1, HMOX1, SPARCL1, PHYH, MT1X, PFKFB3, ANPEP, LGALS3, SYBU, NUPR1, F13A1, S100A14, OPTN, KLHL24, DSE, MTUS1, VSIG4, GSDMB, FAM107A, IFI6, LRRN3, HPGD, KRT14, DCXR,
CXCL13, IL32, APOD, ARPP21, ID1, RGCC, DCN, DHCR24, MBOAT7, POLD4, SLC39A14, IGFBP6, PCDH9, MMP2, ARPP19, MTHFD2, MSMO1, PTN, JPT1, C1S, OXA1L, ANG, SERPINB9, MMP7, C3,
PIP, CDC25B, CTNND2, CLEC10A, HERPUD1, IL1R1, ATP1A2, FADS3, CIDEC, KRT17, ADH1B, LETMD1, PLA2G15, SNX5, CD9, CRYAB, METTL17, FKBP1B, SRSF11, CPE, ANO3, TXNIP, IRF8, MME, RYR1,
IDH1, SLC1A3, XBP1, CTSB, PCK2, NUP85, CHGB, TSC22D3, AKAP1, CTSC, GOLGA8A, TNFSF13, JCHAIN, LRRC8D, GRIA2, MT2A, TBX3, KRT5, RGS13, HLA-DMB, ERBB4, GMPR2, MFAP2, MSMB, PLTP,
ZFP36L1, IFI35, BIN1, MARCO, EIF5A, CHMP4A, IFRD1, WSB1, LUC7L3, PXMP2, GABRP, WIPI1, TFAM, FDXR, MT3, PANK2, G3BP1, ALDH1A1, RPS16, PTGDS, NSDHL, NEBL, NPC1, ARID4B, TFF3,
IFI30, SLC16A1, SLC35G2, PHGDH, HLA-DQA1, REEP5, CHN1, SOD2, GLUL, FASN, RPS8, VTCN1, FBN2, BAALC, MB, ABCA8, PMP2

Gene list: Tyrphostin-51
